# TOPBP1

Organism: Homo sapiens
Source: CM4AI KOLF21J CRISPRi Gene Perturbation Atlas, Harmonizome

Up-regulated genes (406):
ABCC9, ABTB1, ACKR4, ADAM29, ADAM32, ADAMTS15, ADAMTSL2, ADGRL4, ADORA2B, ADRB2, AGER, AKR7A3, ANKDD1A, APC2, APCDD1, APOC4, AQP11, ARHGEF33, ARNT2, ARSA, ARSL, ART3, ASCC3, ASPG, ATF7IP,
AVP, BBS9, BCL2L11, BCO2, BDNF, BHLHE40, BOLL, BRICD5, BTG4, BTLA, C17orf107, C20orf203, C20orf96, C4BPA, CADM2, CALHM1, CARMIL3, CASS4, CBLN3, CCDC121, CCDC13, CCDC141, CCDC194, CCR9, CD274,
CD8B, CDC14B, CDIN1, CDK20, CDK3, CDON, CELA2A, CENATAC, CENPH, CFAP43, CFAP46, CFAP99, CFI, CHIC2, CHRNG, CIMAP2, CISD3, CISH, CLRN2, CMTM5, CNGB3, CNIH2, CNTNAP4, COL12A1, COL18A1,
COL9A2, CRELD1, CRYBA4, CTTNBP2, CTXND2, CYB5R4, CYFIP1, CYP2J2, DCLK3, DCPH1, DENND1C, DENND2D, DHX32, DIABLO, DNAAF8, DNAJC28, DPEP1, DPF3, DRC1, DRICH1, DTD2, DUSP10, DYDC2, ECEL1, EFEMP2,
EGR2, ELOA2, ELP5, EMC4, EMX2, ENG, ENTPD4, EOLA1, EPC2, EPDR1, EPO, ERICH6, ERICH6B, EVI2A, EXOC5, F11, F13A1, FAM216B, FBXO27, FDPS, FGF12, FGF23, FKBP1C, FNDC1, FOXO4,
FOXP3, FRMPD1, FRZB, GABRR2, GAGE10, GDF5, GDNF, GFY, GGACT, GJA5, GJD2, GNA12, GNA15, GOLGA8T, GPAT3, GPR179, GPR83, GREM1, GREM2, GREP1, GRIK1, GRK2, GRSF1, GSE1, GSTT2B,
GTF2A1L, GTF2H1, H2AC17, HACD4, HAS2, HLTF, HMBOX1, HMGA1, HSD11B1, HSD17B14, HSH2D, HSPA12B, ICAM1, IFI16, IGFN1, IGLON5, IL17F, IL1RAPL2, IL2RB, IQCC, IQGAP3, ITGA8, ITK, JAG2, JDP2,
JPH2, KCNB2, KCNJ2, KCNK9, KCNMB1, KCNMB2, KCNS1, KCNS2, KCNV1, KCTD19, KLHL21, KLK5, KRTAP13-4, LCORL, LCP2, LEKR1, LENG9, LGI4, LMNB2, LMOD2, LOC124903233, LOX, LOXL2, LOXL4, LPAR5,
LPIN3, LRG1, LRRC51, LYG2, MAK, MANF, MANSC4, MAP3K8, MARCHF3, MEIOB, MESP2, MGP, MIA, MPPED1, MTNR1B, MTOR, MYH7B, MYLK3, MYOM2, NCR1, NLRP14, NOL3, NOTO, NPIPA9, NRXN1,
NUDT17, NUDT18, NUTM2A, NXF2B, NXPH3, OASL, OR2A12, OR2AG2, OSMR, OVGP1, P2RX3, PADI3, PAGE4, PCDHA4, PCDHB10, PCDHB12, PDE4B, PHYHIP, PITX3, PKHD1L1, PKNOX2, PLB1, PLIN4, PLK3, PLK5,
PLPBP, PNLDC1, PNMA8B, POSTN, PP2D1, PPP1R3C, PRAM1, PRDM1, PRDM16, PRELP, PRG2, PRODH, PRR35, PSTPIP1, PTGS1, PTOV1, PTPN7, PTPRN, PTPRR, PVALEF, QRICH2, RAB27B, RAD51AP2, RAG1, RAMACL,
RASA3, RBM46, RBP3, REXO4, RGL4, RGS11, RIMOC1, RIMS4, RNF222, RPS6KA2, RPS6KC1, RSPH1, RSPH9, RTBDN, RUFY4, SATL1, SAYSD1, SEC14L6, SEPHS1, SERINC4, SERPINA10, SERPINE3, SFXN3, SHE, SHISAL2A,
SIGLEC10, SIX4, SLC14A1, SLC16A13, SLC16A5, SLC16A6, SLC1A2, SLC31A2, SLC35G5, SLC35H1, SLC46A2, SLC48A1, SLIT3, SLX1B, SMAD9, SMIM10, SNORC, SNX22, SPATA31H1, SPATC1, SPDYE2B, SPDYE9, SPHKAP, SPIN4, SPON2,
SPTB, SPX, STAC2, STIMATE, STPG1, STRC, SULT2B1, SUPT4H1, SUSD5, SV2B, SVOPL, SYCP3, SYNPO2L, SYT3, TACC2, TAFA3, TAS1R1, TBC1D16, TBPL2, TEDC1, TENM3, TENT5C, TERF1, TEX29, TFF3,
TFPI, TGFB1I1, TIMCC, TMEM196, TMEM229B, TMEM253, TMEM37, TMIE, TMPRSS5, TNNI1, TOB1, TOMM20, TOR4A, TP53I11, TPD52, TPH1, TRDN, TRIM66, TRPC4, TRPV2, TSPAN16, TTLL4, TUBB2B, TULP2, TWIST2,
TYROBP, UBE2N, UFC1, UPK1A, UPK1B, UTS2R, VAX2, VMA21, VSNL1, WASHC5, WBP2NL, WDR76, WFDC1, XK, XPNPEP2, XPR1, YPEL4, ZBBX, ZFP3, ZFYVE9, ZNF101, ZNF18, ZNF233, ZNF469, ZNF529,
ZNF532, ZNF547, ZNF558, ZNF615, ZNF70, ZNG1F
